Set: Gsk3a KO mouse GSE27395 sample 1805
Species: Mus musculus
Database: Enrichr library Gene Perturbations from GEO
Study: GSE27395
Set type: genes differentially expressed after knockdown, knockout, mutation or overexpression of the named gene
Resource: http://www.ncbi.nlm.nih.gov/geo/

Up-regulated or higher (254):
Apobec3, Mt1, Prr13, Mreg, Fat1, 2410006H16Rik, Snhg8, Mif, 4933438K21Rik, Rplp1, Ppia, Eef2, Acot1, Tomm5, Rpl26, Mthfd1, Ahcy, Mkrn1, Eif3g, Eif3d, Ppp2r1a, Nhp2, Rpl19, Dnajb11, Degs1,
Ndufv1, Lamtor1, Eif3f, Mrps18b, Rps18, Krtcap2, Rps4x, Gstp1, Hexa, Pou5f1, Akap12, Naca, Gpi1, Rps26, Rps5, Ndufv3, Rpl23a, Tuba1b, Cggbp1, Rpl3, Zrsr2-ps1, Dnajc8, Mdh2, Gm19579, Arf6,
Pomp, 2010204K13Rik, Rps14, Odc1, Ybx3, Hspd1, Ung, Col4a2, Tfdp1, Rpl36al, Rpl36a, Bloc1s2, S100a11, Cdca8, Atp5mj, D2Ertd173e, Pttg1, Polr2b, AA645497, Rpl31-ps12, Atp5mc3, Rpl32, Ddit4, Hprt1, Dynll1, Ccn2,
Ldha, Cct2, Rpl27, Idi1, Nop53, Snx3, Upp1, Srp19, Dhcr7, Eif3k, Morf4l1-ps1, Rpl10a, Ddb1, Rbmxl1, Gm10709, Hdgf, Mcm7, Rpl24, Gm7536, Rps8, Hmga1b, Eef1a1, Ndufc2, Ptma, Nfyb,
Chchd4, Esrp1, Gm16374, Taf5l, Sap18b, Rpl17-ps10, Lamp1, Rtca, Tcp1, D030056L22Rik, Mybbp1a, Rsl24d1, Mcts2, D2Ertd93e, Pcbp1, Tdh, Rps29, LOC100503055, LOC100505168, Atp5f1a, Rbx1, Dnmt3b, Rpl37a, Rack1, Rpl34,
Ruvbl2, Rpl23, Ss18l2, F3, Slc25a3, Srsf5, Hspb1, Gm10221, Bnip3, Gldc, Ranbp1, Hsp90ab1, Rpl27a, Clta, Uba52, Pgk1, Ywhah, Lsm3, Rps7, Rrs1, Rps18-ps6, Gm12508, Gapdh, Emg1, Gm9790,
Lmnb1, H2ac23, Cdv3, Rpl18a, F2rl1, Fbl, Cox6b1, Epcam, Laptm4a, Tmsb10, Dcaf13, Rnf187, Dnmt1, Klhl13, Trim6, Cdk8, Set, Mt2, Rpl7, Rragc, Txnrd1, Rpl28, Mrps30, Rps6-ps4, Rpsa,
Prpf8, Sec61g, Snrpd2, Zmat3, Impact, Tdg, Gm8225, Vdac1, Psmc3, Rpl5, Tomm34, Sf1, Pkm, Myl6, Gm12481, LOC630855, Pabpc4, Trim28, Rpl36, Rbbp7, Mdm2, Rps3a1, Atp5f1d, Rps28, Vdac2,
Cox7a2, Fst, Psmb2, BB182297, Erdr1x, Cox5b, U2af1, Uba1, Rpl41, Atox1, Ppm1g, GM19420, Psmd14, Tipin, Ndufs6, Senp3, Nfyc, Rpl7a, Gar1, Trp53inp1, Zranb2, Basp1, Mrpl16, Cd81, Pdpn,
Supt16, Cct7, Hmox1, Ubxn1, Elp2, Dad1, Prmt1, Rpl38, Midn, Tubb5, Stk24, Krt18, Psmb5, Timm23, Klf10, H3f5, Golga7, Peg10, Gm5643, Rplp2, Hnrnph2, Rpl14, Fau, Phf5a, Ppp1cc,
Pgam1, Fen1, Rpl21

Down-regulated or lower (346):
1110038B12Rik, 1700123O20Rik, 2500002B13Rik, Abracl, Acvr2a, Adam9, Adrm1, AF067061, Aimp1, Ajuba, Akr1b1, Amotl2, Ampd2, Ankrd13a, Anp32a, Ap2m1, Asah1, Asns, Atp11b, Atp5f1e, Atp5if1, Atp5pb, Atp5pf, Atp5po, Atp6ap2,
Atp6v0d1, Atp6v1f, AU018091, B2m, Bag6, Bend3, Birc5, Bnip3l, Brk1, Btf3, Btf3l4, Bud31, Ca2, Cacybp, Calm1, Calm2, Casc3, Cbfb, Ccdc43, Cct4, Cct5, Cct6a, Cdc5l, Cdk1, Cdkn1b,
Cenph, Cetn3, Cfdp1, Cfl1, Chchd10, Ciao2a, Cks1b, Cks2, Clk1, Clstn1, Clu, Cnbp, Cops2, Cox5a, Crabp1, Cripto, Csrnp2, Cth, Cwc15, Dancr, Dbf4, Ddx21, Dek, Dnaja1, Dnajb9,
Dse, Dstn, Eef1b2, Egr1, Eif1, Eif1a, Eif1ad, Emc2, Ep300, Eras, Erh, Esco2, Ets2, Exosc8, Ezh2, Fbxo11, Fem1c, Fkbp3, Fmnl2, Fnip2, Fth1, Ftl1, Fxyd6, Gadd45a, Glrx3,
Gm10268, Gm10269, Gm11847, Gm12191, GM19586, GM20249, Gm2710, Gm3150, Gm3373, GM3601, Gm4076, Gm5805, Gm6788, Gmnn, Gng10, Gng5, Gnl2, Gpc4, Gsk3a, Gsta4, H2az1, Hars1, Haus3, Hdac2, Hint2,
Hk2, Hmces, Hmgb1, Hmgb2, Hmgn2-ps1, Hnrnpa0, Hnrnpa3, Hnrnpul1, Hormad1, Hspa8, Icmt, Ifi30, Ifitm1, Ifitm2, Ifrd1, Ik, Ippk, Ireb2, Ivns1abp, Jpt2, Kctd6, Kdm3a, Kif22, Klf4, Kpna2,
Krtdap, Lbr, Lefty2, Lgals1, Lin28a, Llph, LOC100044627, LOC100045848, LOC100503721, LOC100504949, LOC100505062, LOC106740, Lsm5, Lyrm4, Mad2l1, Maf1, Magoh, Mak16, Mcl1, Meioc, Mier3, Mix23, Mmachc, Morc1, Mrpl13,
Mrpl32, Mymx, Naa20, Naa50, Nanog, Nap1l4, Ndufa1, Ndufa12, Ndufa2, Ndufaf2, Ndufb10, Ndufb5, Nedd8, Nefh, Nfu1, Nlk, Nme2, Noct, Nop56, Nopchap1, Nr0b1, Nucleolin, Nudt3, Nudt4, Ooep,
Paip2, Pam16, Park7, Pawr, Pcbp2, Pcnp, Pcolce, Pfdn5, Pfn1, Pgrmc1, Phf13, Pitrm1, Piwil2, Plrg1, Pltp, Pnp, Rpa2, Polr1c, Polr2h, Ppp1ca, Ppp2r2a, Prc1, Prl2c3, Pros1, Psip1,
Psmb4, Psmc4, Psmd8, Pttg1ip, Rad1, Rapgef2, Rbis, Rbm7, Rbms1, Rbpj, Rc3h1, Rfwd3, Rgs19, Rheb, Rnaseh2b, Rpl17, Rpl22l1, Rpl35, Rpl35a, Rpl39-ps1, Rpl4, Rpl6, Rps12, Rps12-ps24, Rps24,
Rps25, Rps27l, Rtraf, Rybp, S100a10, Sap30, Sat1, Sdhd, Selenoh, Sem1, Serbp1, Sfr1, Sfxn3, Sgf29, Spp1, Shcbp1, Sinhcaf, Skp1, Slc25a4, Slc2a1, Slc35e1, Slc38a4, Slc3a2, Slc71a2, Slc7a3,
Smim14, Smim15, Smtnl2, Snhg1, Snhg14, Snhg6, Snrnp27, Snrpb2, Snrpd1, Snrpf, Snrpn, Acat2, Socs3, Sox2, Spink1, Srpk1, Srsf3, Ssb, St13, Stmn1, Sub1, Sugt1, Sumo1, Swi5, Tab2,
Tasor, Tbrg1, Tceal9, Tcstv2c, Tent4b, Tex10, Tex30, Thoc7, Thumpd1, Tial1, Tma7, Tmbim6, Tmco1, Tmem126a, Tmem256, Tmod1, Tmsb4x, Tmx2, Tpm4, Trap1a, Trappc8, Trim59, Tsc22d1, Tubb2a, Tubb2b,
Txn1, Txndc17, Ube2a, Ube2c, Ube2e1, Uchl3, Uqcrb, Uqcrc2, Uqcrfs1, Urah, Urod, Vbp1, Vcl, Vim, Ywhaz, Zbtb11, Zbtb44, Zfp280b, Zfp36l1, Zfp960, Zscan26
